Organism: Mus musculus
Source: Enrichr library RNAseq Automatic GEO Signatures Mouse
Set type: genes differentially expressed between conditions of a GEO RNA-seq study

Up-regulated or higher (250):
2610005L07Rik, 6820431F20Rik, AC149090.1, Adar, Ankrd17, Apol7a, Apol9a, Apol9b, Arhgef2, Arid5a, Dok1, Asap1, Atf3, Atm, Birc2, Birc3, Brca2, Brd2, Bst2, C3, Ccl2, Ccl5, Ccl7, Ccnl1, Cd209c,
Cd274, Cd74, Chac1, Clic4, Clk4, Cnot4, Csf1, Csrnp1, Cx3cl1, Cxcl1, Cxcl10, Cxcl11, Cyp26b1, Daxx, Ddx60, Dhx58, Dlc1, Dtl, Dtx3l, Dusp16, Efnb2, Egr1, Egr2, Eif2ak2, Emx2,
Errfi1, Flnb, Fn1, Gadd45b, Gadd45g, Gbp2, Gbp2b, Gbp3, Gbp5, Gbp7, Gem, Glis3, Gm10557, Gm13285, Gm21092, Gm6483, Gna13, Gypc, H1f0, H1f2, H2-D1, H2-K1, H2-Q10, H2-Q4, H2-Q7,
H2-T22, H2ac25, H2bc4, H3f3b, H4c9, Has2, Helz2, Herc6, Herpud1, Hivep3, Hjurp, Ier2, Ier3, Ifi202b, Ifi204, Ifih1, Ifit1, Ifit2, Ifit3, Ifit3b, Ifitm3, Ifnb1, Igtp, Ikbke, Irf1,
Irf2, Irf7, Irf9, Irgm1, Irgm2, Isg15, Jun, Junb, Klf10, Klf6, Klf7, Lratd2, Maff, Mapk8ip3, Marcksl1, Mcm10, Mdc1, Mettl21a, mt-Co1, mt-Cytb, Mx2, Myo10, Neurl3, Nfkb1, Nfkb2,
Nfkbia, Nfkbie, Nfkbiz, Niban1, Nktr, Noct, Myc, Arc, Nop56, Nopchap1, Oas1b, Oasl1, Oasl2, Ogfr, Or2y7, Oser1, Osmr, Parp10, Parp12, Parp14, Parp8, Parp9, Phlda1, Plscr1, Plscr2, Pmaip1,
Pml, Pole, Polr2a, Polr2g, Ppp1r15a, Prdm9, Prmt9, Prrc2c, Ptgs2, Rab32, Rab8b, Rad9a, Rbm43, Rela, Relb, Resf1, Rfx5, Rhob, Rigi, Ripk2, Rnd1, Rnd3, Rnf114, Zfp36, Rnf213,
Rpl3, Rrp1b, Rsrc2, Rtp4, Safb2, Samd9l, Sdc4, Sec24b, Selenow, Serpine1, Sgk1, Shisa5, Sirt1, Slc25a25, Slc25a37, Slc2a6, Slc3a2, Slc7a2, Slc9a8, Slfn9, Snhg16, Socs2, Srrm2, Srsf7, Stat1,
Stat2, Stk40, Stx11, Supv3l1, Taf1d, Tap1, Tapbp, Tbc1d31, Tcirg1, Tdrd7, Tgtp1, Thada, Tiam2, Tiparp, Tjap1, Tlr2, Tnf, Tnfaip2, Tnfaip3, Tnip1, Tor3a, Traf1, Traf2, Trex1, Trim21,
Trim25, Trim26, Trim56, Trit1, Ttc39c, Txnip, Unk, Usp18, Usp36, Vcam1, Xaf1, Zbtb17, Zc3h7a, Zc3hav1, Zcchc2, Zfas1, Zfp280c, Zfp507, Zfp672, Zfp945, Zfp948, Zgrf1, Znfx1, Zup1

Down-regulated or lower (250):
Rpl10-ps3, Cfl1, Morf4l1, Atp6ap1, Lgals1, P4hb, Flnc, Gja1, Itgb5, Calr, Canx, Mxd4, Rpl23a, Ywhaz, Ssr3, 2310022B05Rik, Akr1a1, Skp1, Bpnt2, Pxdn, Eif4g1, Ddb1, S100a11, Ctsb, Kpna2,
Pgd, Gm15459, Actg1, Peg10, Anp32e, Rtn3, Cavin1, Rpl27-ps3, Cd24a, Rps15, Rpl37a, Eif4a1, Tmsb4x, Dynlt1b, Rplp0, Anxa5, Cxcl12, Paics, Slc48a1, Hspd1, Msn, Hsp90b1, Phb1, Slc25a4, Stmn1,
Kif20a, Psap, Mtch1, Serpinh1, Coxfa4, Nucks1, H2az1, Ccnb1, Tpi1, Ubc, Dag1, Sqle, Calu, Ssr1, Gstp1, Txn1, Rps8, Bsg, Cdk1, Mlec, Mmp14, Serpinb6a, Itga3, Tmem64, Col5a2, Pcolce,
Gapdh, Ckap4, Pgam1, Prdx1, Arhgdia, Eef1g, Rpl23, Hnrnpa2b1, Arf1, Serinc1, Hspb8, S100a6, Rpl41, Ptgfrn, Morf4l2, Ahcyl, Rpl4, Pkm, Ran, Flna, Arpc1b, Ctsl, Tuba1c, Jpt1, Uqcrh,
Tnpo1, Smc2, Dhcr24, Ldlr, Rpl24, Eef1a1, Rps25, Kpnb1, Col4a2, Hdgf, Col6a1, Hspa5, Emilin1, Gpc1, Vat1, Cav1, Rps2-ps10, Tubb4b, Hnrnpa1, Atp5mc3, Serbp1, Spcs3, Ppia, Prdx2, Mdh1,
Col4a5, Calm3, Lmnb1, Lmna, Rpl9, Rbm3, Psma5, Cenpf, Myl12a, Col4a1, Gm15387, Cstb, Cdk2ap1, H3f3a, Rps14, Anxa1, Rad21, Cbx5, Fstl1, Rpl19, Col1a1, Tmed2, Acta2, Chchd2, Calm2,
Rps4x, Hsp90ab1, Snrpd3, Tuba1b, Sdc3, Cnn2, Rpl8, Acly, Ctsd, Timp2, Rpl38, Laptm4a, Tm9sf3, Tubb5, Sparc, Gsn, Hmgb1, Cd9, Kpna2rt, Txnrd1, Plxnb2, Fth1, Nedd4, Ap1s1, S100a4,
Lasp1, Aplp2, Tle5, Txndc5, Vcp, Rps10, Slc25a24, Mmp2, Tmem119, Emp1, Rpsa, Gnai2, Adam10, Myl6, Dazap2, Gstm1, Itgb1, Rpl7a, Psmd2, Ybx1, Eif5a, Eno1, Hspa8, Gm13394, Tmem132a,
Pdia3, Clstn1, Usp5, Nptxr, Tmbim6, Ftl1, Tpm4, Rps28, Mat2a, Arpc5, Ddx6, Tuba1a, Angptl2, Gsta4, Fbln2, Cd63, Ppp1ca, Rpl21, Aprt, Hmox1, Pclaf, Rpl7, Rps3a1, Mif, Sdc1,
Rps21, Alg10, Vdac1, Ptma, Col3a1, Pebp1, Ttyh3, Cct3, Atp5f1b, Nme2, Rpl11, Tpm1, Ldha, Myl9, Hsp90aa1, Vim, Ccnf, Rpl6, Slc38a10, Gm10123, G6pdx, Tcp1, Ppp1r14b, Scd2

Gene set: Beta-Actin Mefs Viral Mimics GSE130596 2
Study: GSE130596
